Experiment: POU1F1 OE HUMAN GSE64101 CREEDSID GENE 2931 UP
Species: Homo sapiens
Database: ChEA3 benchmark signatures
Content: genes that go up after a single transcription factor is knocked out, knocked down or overexpressed (GEO study)

Genes (343):
SAMD9, RAB5C, WARS1, NECTIN2, OSMR, CSF1, SNORD68, H3-3B, OTUD1, NINJ1, IFITM2, RAP2B, RPL36AL, HLA-G, TNFRSF12A, SH3BGRL3, FAU, HNRNPK, TAGLN2, FTH1, ANXA2, PSMB3, IFITM3, NBPF1, PFN1P2,
CITED2, COPE, NFKBIA, EFNA1, H2BC9, MDK, DHX58, CXCL11, RPS28, SNORA61, EDN1, DDTL, RNF114, ZFP36L1, LDOC1, TIMP1, ATP5MC1, IFI6, MARCKSL1, RPS18P9, ISG20, PPDPF, CCL22, RNU5E-1, SNORD41,
ASS1, UBE2D3, HSPA8, ARF1, DRAP1, BCL3, PCBP1, CDH1, IER3, S100A11, CSAG3, MT1X, B2M, ACTB, ATP6V1F, HLA-B, COX5A, SHISA5, H2BC12, CD74, NDUFAF3, PSMD8, PSMB9, TKT, CSRP1,
SNORA73A, CFL1, S100A8, TUBB, SNORA7B, KDELR1, TMBIM6, HSPA5, ATP6V1G2-DDX39B, UBAP2L, KLF4, MRPL23, JUN, PMAIP1, SRRM2, TUBB4B, MT1F, CFB, ALG3, IFNB1, CSNK2B, IFI30, SCARNA7, PARP14, PGAM4,
H3-5, USP41P, MRPL17, HARS1, UBALD2, OAZ1, OAS1, LDHA, MIF, SDC4, LSR, IGFL1, MARS1, PHGDH, SLC35E1, TAP1, IFNL2, NACA, TPM3P9, TSKU, AUP1, PSME2, CD24, CMPK2, MBNL3,
CST3, ALDOA, SERPINA3, GNG5, GDF15, KLF10, TXNIP, PRDX6, POU1F1, PTP4A1, SLC50A1, TNF, ARF4, HBA1, DHCR7, GRN, SPTSSB, ZYX, HLA-J, KCNK15, SNORD33, TRAPPC5, HSP90B1, SLC7A5, YBX3,
LHX3, KDELR2, CCL5, RND1, OAS3, KRT17, ZFP36L2, LGALS3BP, NUAK2, EIF1, HLA-C, USP18, PSME1, TRIM21, STAT1, TMSB10, UBE2L3, TAPBP, NAPSB, IFNL3, ADAR, HLA-H, CHCHD10, IFI27, IFITM1,
TSPYL5, B4GALT1, SNORA22, PLAUR, PCBP2, CLDN3, S100A10, RAB25, PATL1, TNFAIP3, DUSP13B, SQLE, IRF1, S100P, RNF213, PODXL, GPX4, PARP12, H1-0, SLC3A2, P4HB, NQO1, CXCL10, LGMN, LY6E,
TRIM16, TFF1, MRPL28, HLA-L, GABARAP, SQSTM1, PPA1, CLDN4, HLA-F, PPIB, CEBPD, HSPA1A, EPPK1, CLDN1, ICAM1, RIGI, ARRDC3, G6PD, YWHAE, PLK1, CTSD, ZNFX1, CDKN1A, MYD88, EIF5,
BCKDHA, IFIH1, MT2A, JUP, TPI1, OASL, ATP1B1, NFKBIZ, ATP6V0C, ISG15, ANXA2P2, TRIM16L, CRABP2, IDH3G, IFNL1, ACTN4, MXD1, ANP32B, IFIT3, PSMC4, RELA, MIR320A, RPLP2, SNORD57, TNFAIP1,
BST2, MFSD12, DAZAP2, TP53, JUNB, SNRPB, STAT3, B4GALT5, MX2, TGIF1, IGFBP6, ADRM1, CXCL16, ZFP36, SYNGR2, NPIPB3, HDGF, PPP1R15A, CXCR4, PSMF1, BAMBI, H2BC14, UBC, MT1DP, PRELID1,
NBPF20, FDFT1, EXT1, SFN, NBPF10, PYCARD, BRD2, RCC2, HSP90AA2P, PLAAT4, MAL2, MRPS2, KRTCAP2, RIPK2, LDLR, CALR, PFN1, GMPR, CCL2, CEBPB, TMED10, MAT2A, MCL1, NUPR1, TRIM26,
UBE2L6, SAR1A, IFIT2, ECE1, NDUFB11, ARF3, HERC5, SHMT2, KPNA2, TUBA1C, USF1, NBPF14, HLA-E, ABAT, IFI35, MT1G, ACTG1, MDM2, CCDC124, UBE2A, SECTM1, DNAJA1, CDC20, BID, NBPF3,
ZC3HAV1, DPF2, UBE2Z, XAF1, MTA2, ERRFI1, HLA-A, MYC, MDH2, IFIT1, ACTN1, OAS2, EIF3G, HSPB8, RAB7A, TMEM179B, RAC1, CD55
